# PTPRO

Organism: Homo sapiens
Source: Harmonizome dataset LINCS L1000 CMAP CRISPR Knockout Consensus Signatures
Set type: gene perturbation
Association: gene-gene associations by differential expression of gene A following perturbation of gene B
Measurement: gene expression by L1000 assay

protein tyrosine phosphatase, receptor type, O. This gene encodes a member of the R3 subtype family of receptor-type protein tyrosine phosphatases. These proteins are localized to the apical surface of polarized cells and may have tissue-specific functions through activation of Src family kinases. This gene contains two distinct promoters, and alternatively spliced transcript variants encoding multiple isoforms have been observed. The encoded proteins may have multiple isoform-specific and tissue-specific functions, including the regulation of osteoclast production and activity, inhibition of cell proliferation and facilitation of apoptosis. This gene is a candidate tumor suppressor, and decreased expression of this gene has been observed in several types of cancer. [provided by RefSeq, May 2011] (NCBI Entrez Gene Database, 5800)

Increased expression (249):
SMC1A, XIC, CHEK2, TSPAN7, NEDD9, GSTA4, MAGEA3, GGH, SFTPA2, FABP5, GAPDH, ALDH1A1, PTGS2, TSPAN13, HERPUD1, S100A10, SPARCL1, EIF2S3, EDNRB, LRP4, SFTPB, CDC20, PTCH1, MCOLN1, STEAP1,
FABP1, SLC16A1, LMO3, PIP5K1B, GALNT12, PPARG, DKK1, LEF1, PLPP1, MSX1, FZD5, DHRS11, TAC1, ABCA8, MAGEA12, GNAS, SIRT3, SFTPC, ATP8A1, MBOAT7, AGR2, ALDH1A2, FKBP1B, UGT2B28, SLC26A3,
NTS, DMD, GPX2, PDLIM1, FOXG1, NFATC3, TMEM14A, PCP4, SFTPD, CYP3A5, TCIM, PAN2, PUDP, MAP2K6, AQP3, HTATIP2, AP1S2, ACSL5, PRF1, DMBT1, MYBL1, SYNGR3, GLO1, RRAS2, TGIF1,
CMAHP, SSX1, FKBP11, IGFBP5, PLCB1, SORBS1, SLC6A8, SMAGP, NLRP2, TSPAN8, CTNNA2, VSNL1, GPD1L, VIPR1, NEK2, ABCG2, HEY1, NRN1, KRT20, FAR2, MAGEA1, FAXDC2, PDE3B, LAMP3, AMACR,
GCLC, WIF1, ACAA2, ASPM, IQGAP2, UGT2B17, RRAGA, CLCA1, PCK1, PRMT1, LOC730101, PRKD3, CDO1, GPA33, KDM6A, HPGD, GSTA1, AGTR1, HOPX, REG3A, TMEM158, MPP1, SCGB1A1, SPRED2, ID1,
CASP2, MICAL2, CADM1, MAN1A1, MAGEH1, CEACAM5, GPC3, ZNF589, ACOT7, NRGN, S100B, SPINK5, RPA3, ADH1B, SLC4A4, LRRC17, RNF128, IFI27, FAHD2A, PRKDC, ID2, IFITM1, AQP1, TTK, PTN,
GMDS, RRS1, MOXD1, MMP12, LGR5, SOHLH2, ECI2, POSTN, TCTA, ALG13, ARSL, ADH5, CCK, CHRDL1, BEX1, PDK4, PENK, TMEM100, SLC30A10, CRYL1, E2F2, CEACAM7, VRK1, HOXB7, CA4,
DHRS2, UBE2S, SLC35G2, CENPX, ABCB1, AHCYL2, ASPSCR1, LECT2, PCSK1, PSMD10, VEGFD, C1orf115, TFF3, RNF14, FBL, DLGAP5, CD8A, SLC17A4, F2RL1, TMT1A, ITGA6, MALL, ADORA2B, STT3A, DEFA5,
CYP3A4, PRR5, SATB2, LACTB2, LRRN3, PRIM1, DYNC1I1, PTPRN2, ERAP2, NDRG4, IMPA2, NCAPD3, NDN, ELP5, NUTF2, SKIC8, SIPA1L1, SYT1, RHOA, BRCA1, ANKMY2, TOP2A, RPS5, BUB1, DCXR,
HEPH, CTSE, CAV1, PIGP, HS2ST1, MSH6, MAOA, PPP2R5C, GJA1, TKTL1, SSBP1, RHOBTB3, GIPC2, OAS1, TAX1BP3, ARL6IP1, CD36, LOXL1, CEACAM1, FAM169A, SYCP2, NBAS, CTSB, PCSK5

Decreased expression (250):
SSBP2 RPS4Y1 S100A8 S100A9 LCN2 EIF1AY KDM5D TACSTD2 PDZK1IP1 PRG2 DDX3Y AZU1 MS4A3 S100P IPO13 CLC DEFB1 DEFA4 RNASE3 RNASE2 MNDA SCGB1D2 AZGP1 ESR1 MAP7
CRISP3 MMP9 S100A12 KRT23 CFB LTF CSTA CTSG ELANE WASHC4 SCGB2A1 MYB LIMCH1 BPI ZNF91 ACSL1 PTK2 GAB2 CRYAB VNN1 JMJD6 VTCN1 CHST15 CCL20 TCN1
WWC1 CDKN1A EPHX1 CEACAM8 TMPRSS4 TPM4 GAS1 CLU ANXA3 MFAP5 TXLNA ITGAM CYBB DCN PLAAT3 JAG1 DEGS1 UCP2 PTGES INSR HTRA1 KCTD12 MPO SLC75A1 SCGB2A2
CAMP PXDN TBC1D9 RNASE1 HNMT ARHGAP29 HSPA4L SERPINA5 SAMSN1 TMEM45A SLPI WT1 HSPA1A BLNK CRABP2 CLEC11A STAT3 SHB ZC3H12A COL9A2 PEG10 IRX5 NUP58 MBL2 GPX3
LAPTM5 KLK5 SLC7A7 HMOX1 DPYSL2 KLK7 CHI3L1 CXCL1 DSE SLC38A1 MIR22HG LY96 OLFM4 RASSF2 PEG3 SCPEP1 RTN2 BBOX1 TBC1D8 S100A4 MYO6 CKAP4 KRT81 TOB1 IL6ST
SLC30A1 STAB1 NINJ1 G0S2 VAMP8 NCF1C ARG1 HLA-DQA1 COL11A1 IL18 KRT7 PPP1R3C HAMP USP9Y PFKFB3 AKAP8 CITED2 DDX21 TYMP ALOX5AP EVI2A WDR7 NUPR1 TMEM131L KPNA6
THBS1 PYCARD MSRB1 ZHX2 KAZN OSBPL1A PLK2 F13A1 LST1 PITX1 KRT14 ARHGDIB GPSM3 TIGAR LITAF FJX1 ACTN1 CX3CR1 SOX9 TFRC MB FYB1 BIK NXN EPX
CXCL12 AP1M2 SIRPA RHOBTB1 STK26 CYB5R1 NCF4 SERPINB2 MTCL1 ALOX5 MAP7D1 NQO1 PTK2B RIPK2 PLCL1 ARMCX1 SLC5A6 SSPN GADD45A S100A11 GRN ANK2 NAT1 CTBP2 AAMDC
RGS5 RAB13 KLK10 SLC7A5 TRPS1 LAMP2 PTPRD PGLYRP1 PRTN3 CD22 ZDHHC6 S100A14 AMOTL2 GULP1 RYBP MMP7 CYP4B1 CTSA RUNX1 SOD2 KLK6 ITGAV GPR183 KCTD3 ROGDI
HAO2 KIAA0319L RNF19B SPART ZBED2 STK38 ATP6V1B1 ADAM9 TMEM63A NT5C2 MILR1 ZFP36 CCDC6 FIS1 S100A7 DCLK1 KCNK1 CTSD RHOD PBX3 SLC39A8 LTB BEX4 FCER1G FCN1

Link: https://ncbi.nlm.nih.gov/gene/5800
